Organism: Homo sapiens
Source: BioGRID ORCS
Library: Avana (CRISPRn, knockout, Cas9)
Format: Pool, negative selection
Genes scored: 17670
Analysis: CERES
Hit criterion: Score.2 (FDR) < 0.05
Study: Meyers RM (2017), PMID 29083409

Hits (1811):
TBC1D3C, POLR2L, RACK1, WEE1, RAN, PSMB3, HAUS1, VPS25, DDB1, PSMA1, LSM2, SNRPD1, PPWD1, DONSON, ESPL1, SS18L2, POLR2B, SNRNP200, PRPF19, POLR3B, PRELID1, DPAGT1, PSMA6, RPL4, CDC123,
SNRPF, POLR2J, RUVBL1, RPL23, POLR1C, NIP7, NCAPG, CDC45, BUB3, RRM2, DYNLRB1, INTS3, ETF1, FARSB, POLE2, TRNT1, VCP, PSMD14, GUK1, DHX37, PAFAH1B1, RPS11, PCNA, BUD31, WDR43,
POLR3A, SPC24, RPS29, PSMB4, RABGGTA, UTP15, SF3A1, SBDS, CCT3, SARS1, DDX49, GINS2, KIF11, XPO1, PHF5A, PLK1, RPP21, PSMD7, SNRPE, ZMAT2, RPA1, RPL18, WDR18, LONP1, SMC2,
TUBB, TBC1D3H, CDC23, UTP4, RPS20, PRPF8, EIF3G, YARS1, AARS1, POLR3H, SF1, MED8, NDC80, CCT4, MAK16, LUC7L3, COPB1, TRRAP, WDR77, RPL37, CDC5L, TAF1C, PSMA3, CDC27, MED11,
SF3A2, AURKB, RBM22, SNRPD2, RPS13, HYOU1, CDC20, SRSF2, CHMP6, DYNC1I2, MTREX, PWP2, LRR1, ACTR2, SUPT6H, PAXBP1, EIF3CL, RPL10A, POP5, XRCC6, ATP6V1F, WDR82, EIF4A1, GPN1, DNAJC17,
PFDN2, TIMELESS, CDCA8, SF3B5, SFPQ, CPSF4, SF3B4, MASTL, CDK1, EEF2, SRSF7, RUVBL2, EIF2S1, MIS18A, AIRIM, CTCF, POLR1A, BIRC5, DHX8, PDRG1, NCBP2, URB1, PELP1, HNRNPK, LYRM4,
POLR2I, GEMIN5, KPNB1, XAB2, ATP6V0C, DDX55, SEC13, MYC, NUP93, NUDT21, OSGEP, DYNC1H1, ANKLE2, EIF2B3, TRIAP1, TINF2, RNPC3, ARMC7, ORC6, DDX56, ZPR1, ANAPC11, CLTC, CHERP, GPN2,
POLR2C, RPS16, SOD1, SLC39A7, FAU, SNAPC3, PRPF31, RNGTT, NARS1, RPL7A, NEDD1, MTBP, MDN1, NELFB, TRAPPC1, WDR75, H3C15, CDK7, DTYMK, UBL5, PDCD11, RPL12, SNRPA1, YKT6, ATP6V1B2,
HDAC3, CHAF1B, RPL32, ELP6, NUP43, SRP72, CENPW, SAP30BP, PSMB5, YJU2, RPL9, COPG1, RPS9, NUF2, PSMD6, PSMG4, COPS6, CDC16, CWC22, CDIPT, NOP2, MAD2L2, EMC3, RPL26, PMPCA,
CHMP2A, PSMA2, TARS1, DBR1, COPB2, ELP5, SMU1, GINS1, POLR3K, TANGO6, ACTL6A, TRAPPC3, BUB1B, POLR2D, PTPN23, SDE2, PSMD4, LTO1, ELP3, PRPF38A, NEDD8, RCC1, RPL7, NAA15, METTL16,
SNRPB, PDCD2, PSMA7, THAP1, CKAP5, INTS11, SF3B3, CFAP298, FBL, PRC1, THOC7, CRNKL1, CTDP1, RRP12, RPS8, TUBGCP2, TOMM22, RRM1, ALG2, ALG11, EIF3A, TRMT112, CIAO3, RPAIN, GNL2,
VARS1, PSMD3, ILF3, SNRNP25, ARL2, POLD3, KIF23, PSMA5, RPS15A, SNW1, ISCU, POLR2E, PSMC5, RPL24, SAE1, TAF6, PSMD13, ARCN1, TRAPPC4, PCBP2, CPSF3, DHX15, RFC2, PUF60, HEATR1,
NOP10, EIF3E, CCND1, SPC25, CENPN, SUPT16H, CPSF2, RPS6, CDK9, TXNL4A, MCM7, RPL11, NOP16, PPP2R1A, EXOSC8, TSR1, COG3, SF3B1, GTF2A2, ATP6V1G1, ATP2A2, TUBG1, CLNS1A, SCAP, TNPO3,
RACGAP1, DUT, SNAPC5, ELP1, CNOT3, RAD21, TMED7, MED30, PTPA, RPS3A, RAE1, SNRPG, U2AF1, GSPT1, RFC3, NMD3, PSMG2, RPS17, HAUS5, ALG1, IMP4, COPS4, PRPF6, QARS1, ECT2,
RPP40, U2AF2, NOC3L, MTOR, CLP1, CSTF1, UBR4, HSPA9, SYS1, DHX33, GRB2, SAP18, PCBP1, SNU13, DDX47, EIF2B2, PSMA4, PSMB6, NCBP1, INTS9, UBTF, NOP56, SSU72, WDR55, CSNK2B,
EBNA1BP2, RPL36, POLE, NACA, RPL35, URM1, XRN2, RPS19, TIMM10, WDR74, NSF, DNM2, DDX41, RPS24, ELOB, NOL10, CPSF1, SPOUT1, RBM39, CENATAC, RPL14, DCTN6, PMPCB, BRF2, GGPS1,
RBBP5, TUT1, RPL31, RPS18, RPS28, SRP14, PABPN1, MCM2, KIF18A, SRBD1, PPP1R8, ELL, SSRP1, NMT1, BRIX1, TBCB, UTP20, TICRR, MCM5, NHLRC2, ZMAT5, PPP1R12A, GPS1, KARS1, TOP2A,
RNMT, MED4, WDR7, POLR2G, ANAPC2, SRSF3, AFG3L2, POLR2A, PSMB2, CENPK, POLR1E, TONSL, NRDE2, PPP4C, RFC5, PRMT1, CRCP, NFS1, RPL18A, NCAPD3, RFT1, COPE, NLE1, NAA50, FCF1,
DDX54, RPL27A, RRS1, EIF3I, KTI12, PPP6C, ARIH1, TXN, TMA16, PHB1, COPA, COPS3, ALDOA, EIF5, THOC3, PPP2CA, RPS25, SBNO1, HSPA5, ACTR6, EIF3D, PMF1, TSEN54, TOP3A, RPS27A,
NOP9, MIS18BP1, CTU2, ECD, GTF3A, ZNHIT2, UBE2N, EXOSC2, IARS2, PSMC3, CEP43, USP36, SMARCB1, WDR12, EIF1AD, RPP30, BYSL, BORA, SHQ1, PPA1, NOP58, WBP11, TCP1, GEMIN6, UTP3,
LSM8, CACTIN, XPO5, CCNA2, PFDN6, NAE1, SART3, SNRNP70, PPP1R10, CCT8, RPL27, CIAO1, DHDDS, DHPS, CHEK1, EIF3B, LSM7, RPA3, ROMO1, DNAAF10, RPP14, PFDN1, PRIM1, ATP6V0B, GPN3,
CDC7, ACTR8, PKMYT1, RPL5, RPLP0, SNAPC1, NHP2, NCAPH2, DAD1, RPL19, SNAP23, GTPBP4, SRP54, BRF1, TRAPPC11, SNAPC2, ACTR1A, EMC1, SLU7, DMAP1, EEF1A1, POLD1, IK, TPX2, COPZ1,
NIFK, CHD4, NXF1, SMG1, LSM6, MFAP1, POLR1B, DTL, RPS12, CRKL, RAD9A, IFITM3, PSMC6, RPA2, MCM3AP, RPL8, SASS6, WDR5, SMC3, GET1, ATP6V1A, METTL1, KRR1, IMP3, NPLOC4,
NOL9, SUPT5H, BOP1, RSL24D1, PES1, CSE1L, NAA25, LETM1, ZNF207, RPAP1, SNRNP35, PKM, SACM1L, OIP5, SRSF11, KANSL3, HNRNPH1, EXOSC4, TAF5, EIF3M, EXOSC6, SF3A3, TUBGCP3, DDX42, DDX10,
IPO7, CAPZB, RPLP2, GOSR2, RPL37A, NDOR1, NCAPD2, SRFBP1, RABGGTB, VMA22, PELO, PSMC2, PAM16, SEC61A1, TTI2, MPHOSPH10, MRPL57, PLA2G10, RBM25, PRELID3B, SON, GRPEL1, KIN, FMC1-LUC7L2, RMP64,
NSMCE1, POLR2F, UBE2I, FAM86B1, IARS1, TXNRD1, LSM3, KLC2, ISY1, USP5, CHMP5, TTC27, PAK1IP1, MMS22L, DCTN5, RPL3, NUS1, INCENP, EFTUD2, HSCB, NUP133, PABPC1, CARS1, BUD23, HAUS6,
AFG2B, TAMM41, POLR3F, MOCS3, EFL1, TBL3, SRSF1, GTF2H4, RTCB, MED26, PPP1R2, RPS14, RBM17, EIF2B1, RBM48, ILF2, UPF2, H2BC11, SCFD1, ACTR10, RSL1D1, DPH3, NUBP2, TOMM40, PPIL1,
PCID2, FNTB, HNRNPU, SRSF10, NUP88, CCDC86, POLR3D, SENP6, UPF1, MAGOH, RPF2, TMEM258, SGO1, POLR2H, BDP1, MCM4, POLR1H, CCAR1, RPL17, RMI1, NVL, STAMBP, MNAT1, HARS1, GTF2B,
ZNF830, CDT1, MED22, SETD1A, UBA3, EXOSC3, GGTLC2, TEN1, HNRNPC, H2BC13, PCF11, HYPK, UFD1, HSPE1, ATP1A1, TRAPPC5, TBCA, FEN1, COPS8, INTS1, EPRS1, CHCHD1, SNRPD3, NOC4L, GET3,
PSMD2, HAUS4, RPN2, CHCHD4, SPCS3, MRPL21, TARDBP, PPAN, PRPF38B, DOHH, RPN1, PSMB1, MBTPS1, INTS5, BMS1, METTL14, SYF2, TBCC, INTS6, MARS1, MCM6, SUPV3L1, UBE2M, TERF2, RAB6A,
SKIC8, MMS19, MRPS21, VPS51, DNAJC9, WDR3, GRWD1, TTF2, EIF3H, SNRNP40, USPL1, PTPMT1, TRAPPC8, UBE2L3, COPS5, ERH, CIAO2B, FARSA, HINFP, PRMT5, GTF2E1, NUP214, CUL2, IPO11, PHB2,
CCT2, VPS33A, PSMC1, SEPSECS, NUP85, SLC7A6OS, VIRMA, ESF1, TRAIP, FIP1L1, ATF4, EXOSC5, NR2C2AP, CSTF3, KAT8, RBM8A, PLK4, AURKA, RPS3, TUBA1C, KRI1, WNK1, RAD17, ABCE1, YJU2B,
ELAC2, EIF6, OR4F4, MRPL33, RIC1, ATP6V1D, RRP15, CMTR1, CHMP7, RBBP8, GAPDH, WDR1, RBBP4, PSMD11, RPS23, RPF1, RPAP3, YPEL5, SART1, THG1L, LAMTOR4, ALG14, NOP14, VPS28, SCD,
EIF5A, PPP1CA, RPS7, DDX24, TPT1, RPL23A, CHMP4B, PPIL4, GINS4, ANAPC5, TBCD, NCAPG2, TPI1, PGS1, SPTSSA, NUP62, PSMD12, EIF2B4, RBM14, VPS18, AFG2A, CINP, MED6, GTF3C6, YAP1,
MED1, MAD2L1, DDX6, SEH1L, SYMPK, UBA2, CHORDC1, SNF8, NAT10, RPL13, PPP2R3C, DDOST, PLRG1, CCNH, RPS15, FXN, MRPS23, PSMG1, NAPA, ARHGEF7, PFN1, TOPBP1, WARS1, DHFR, CUL1,
SF3B2, INS, GTF2E2, RRP1, RBM28, KCMF1, PDAP1, TAF7, CIAPIN1, GEMIN4, WDR4, UFL1, MED9, OSTC, MRPL12, GMPPB, SMNDC1, RRN3, RTTN, TUBE1, NUP205, DCTN2, VMA12, ZBTB11, VHL,
RBBP6, RPS5, TTI1, EXOSC7, RPS21, RPTOR, ABCF1, SMG6, CDC6, TIPARP, NSA2, UFM1, YEATS4, BUD13, RANGAP1, BCL2L1, DNAJC11, FDXR, FOXD4, NUDC, AQP7, RPSA, TUBGCP4, IFITM2, TAF8,
RGPD6, EEF1G, GARS1, HSPD1, HIRA, CDK6, UBE2H, NFYC, DDX23, SUGT1, UTP23, CDCA5, USP7, RNF4, RARS2, SPDL1, NRBP1, PI4KA, RPL38, TSG101, POLR1F, SRRM1, EIF4A3, POLR2K, ANAPC1,
SMG5, BANF1, STX5, YARS2, EXOSC10, UTP18, ARPC3, PRPF3, DDX11, POLA2, NBAS, METTL3, BRD4, PYROXD1, RTRAF, TTK, TARS2, EIF4G1, PSMD1, RPL6, AHCTF1, RTF2, CTNNBL1, SRPRA, IPO9,
NDE1, EIF4E, RPL15, NPAT, ELP2, TLN1, VPS41, STN1, WTAP, WDR46, GNL3, NOB1, SMC4, UQCRH, XRN1, NOL6, NAA35, RPS2, CHAF1A, ANAPC4, DDX59, ANKRD49, EWSR1, SEPTIN2, ZNHIT3,
TP53RK, USP8, SNAI2, CCT5, NFKBIE, KATNB1, TPR, PRPF40A, TSEN34, ICE2, ENO1, NUTF2, MRTO4, MEPCE, VPS13D, ATP6V1E1, OST4, NCKAP1, ZBTB35, SKP1, CAPRIN1, RBMXL1, STRAP, FBXO5, UBA5,
KDM8, HEMK2, WDHD1, VMP1, PREB, TOMM20, LCMT1, HJURP, USP10, SEM1, SNRNP27, LSG1, MLST8, YEATS2, PIK3C3, PPP1R7, ACIN1, VARS2, TMED2, UNC50, SNIP1, CDC40, INTS14, CAP1, GEMIN7,
SREBF1, RPAP2, PPP6R3, AATF, SMN2, RAD51, RPLP1, POLR3E, COG2, RCL1, LSM4, ST20-MTHFS, RPRD1B, SNUPN, RIOK2, THOC5, CFL1, ZWINT, URI1, CNIH4, TAF1B, CHMP3, PWP1, MRPL4, TIMM44,
ZNF492, MRE11, CFAP20, CFDP1, ANKRD20A2P, DARS1, ANAPC13, DHX9, EIF4B, HAUS8, THOC1, ARFRP1, UBC, HMGA1, CCDC174, CFLAR, MRPL34, MED18, PSMG3, RBM19, POP7, AK6, PPP1R15B, ATRIP, ANKRD11,
YRDC, EXOC4, CENPH, ZNHIT6, MRPL43, RPL28, YY1, CCNK, TUBGCP5, RELA, ZNF816-ZNF321P, NUP54, NELFA, SPCS2, PAF1, SDAD1, PRPF4, GNB1L, VPS35, PYM1, DDX20, C19orf53, COPS2, PGAM1, TYMS,
RPE, ERCC2, CENPA, DNM1L, EIF4E2, CEP131, SUGP1, MAX, NUDT4, RBAK-RBAKDN, SRP19, PTCD3, BANP, PSMC4, CTBP2, MCMBP, MRPL10, CDC37, RAC1, IPO13, SNRPC, RCOR1, GTF2A1, KRTAP5-7, LARS1,
RAD51D, DDX18, CDK11A, BCAR1, MRPL39, SRP9, RPL34, SF3B6, TEDC2, TELO2, E2F3, ATR, MED21, KANSL2, TTC4, H2BC6, PC, RNPS1, RPL7L1, TICAM2, CYCS, GTF3C4, GOLGA6L6, HNRNPM, TOP1,
LIMS1, LAMTOR2, AGAP6, PPIL2, SEC61G, CTPS1, GOLGA8K, BCLAF1, NAA20, POP1, TEDC1, MYBBP1A, TAF1D, MRPL49, MRPS24, H2BC4, BNIP1, STX18, SLC35B1, PPIE, NFRKB, TOE1, TSEN2, INTS4, ZCRB1,
EDC4, ANAPC15, HECTD1, PFDN5, WDR26, DCTN3, CTR9, ATP6V1C1, CD2BP2, NPB, ERCC3, NOLC1, NRF1, NUP107, PABIR1, SFSWAP, TERF1, CPSF6, MRPL27, RAB18, NOL8, MCL1, MARK2, SRSF6, EIF2S2,
RIOK1, RTEL1, EIF2B5, TUBB8, GSTT2B, AP2M1, NFYB, ADAT2, GFER, COG8, METAP1, GIGYF2, MARS2, SURF6, CIT, MRPS35, NOL12, TTC1, SEC62, KAT5, ALYREF, CDC73, PDCD6, TWNK, H2AX,
CCNL1, TM2D2, CCDC59, ATP5F1D, ATL2, USP18, DSN1, SKA3, HAUS3, VPS37A, H2AC13, INTS15, POLD2, AHCY, NCAPH, KRABD5, SETD1B, PRRC2A, ITGA3, NELFCD, DRAP1, MED7, UBE2D3, AKIRIN2, MRPL53,
SRCAP, HSF1, XRCC5, TIMM29, DOLK, ATP5MF, ICE1, CMPK1, NPIPA1, SCYL1, GTF3C5, TMED5, ALG1L1P, HNRNPL, ORC4, PPY, ZNG1B, MRPS34, ARPC4, ACTB, CNOT1, HLA-C, EXOC1, DR1, PSTK,
RRP7A, TIMM22, TUBGCP6, RBM18, TXNL4B, WDR25, NAPG, NEMF, LTV1, MCM3, OR1D2, CEBPZ, ARRB1, H2AC20, BIRC2, GTF2F2, SRRM2, DPH6, COX17, SLC25A28, SNRPA, EMC7, TCOF1, ING3, DPM2,
DENR, EEF1E1, OR11H1, HSP90B1, SARS2, GLMN, SIN3A, HGS, NUP155, INO80, FTSJ3, ARF6, TIPIN, ZC3H8, MED17, SRP68, MRPS14, HSD17B12, NUP58, UBE2K, TRMT5, DHX36, XRCC3, ZNF676, DDX27,
NDC1, RBM4, POC1A, NOL11, AREL1, TFIP11, WDR70, TBL1XR1, GINS3, DIDO1, DCLRE1B, PTK2, CEPT1, PSMB7, NSMCE2, DYNLL1, SETD2, HMGN2, FAM25G, MRGBP, ORC1, CENPT, MYH9, PPIA, POLR3C,
SLC25A26, NPM1, MRPL45, METAP2, ZNG1C, NKAPD1, DDX19A, MRPL18, EIF1, MRPL41, TAF2, TPRKB, CYC1, TP63, CTU1, ELOVL1, ACTR5, EXOSC9, EIF3L, TNNT2, RSAD1, ISCA2, CDC26, CEP135, GAR1,
MYBL2, ZNF574, ILK, LSM11, KRTAP4-2, SLC25A10, THAP12, AQR, TSFM, MTPAP, CRLS1, ZFC3H1, TEX10, CSDE1, TIMM9, RSRC2, LRPPRC, DNAJC8, FARS2, MRPL38, LINC03124, CIAO2A, ESS2, PPP1R11, H2AZ1,
DBF4, POTEG, RPL17-C18orf32, COQ4, C1QTNF4, U2SURP, CEP192, CXXC1, RNF14, 729574, MAP3K11, OXSM, PTPN11, GBF1, SAMM50, NOC2L, RHOQ, TEAD3, LAMTOR3, PPA2, TEPSIN, MGAT1, ZC3H18, ARPC2, DOLPP1,
ITGB1, ARMC5, FNTA, MRPL54, RPS27, NUP35, WDR24, BRK1, STON1-GTF2A1L, NOPCHAP1, LCE1C, CCDC144A, MRPS16, NUCLEOLIN, CACNB3, NOTCH2NLA, BAP1, ZRANB2, NUBP1, UBAP1, H2AC12, VPS54, ASF1B, H2AC8, LTBP3,
KIF14, TM2D3, SEC63, KDM2A, EAF1, LSM5, JAZF1, ARF4, LENG8, MRPL40, ESPN, MRPL16, GALP, MZT1, PSAT1, BRD2, MRPS6, BRCA1, SERINC4, KCNK12, EARS2, MRPL36, DPM1, DIS3, PNN,
ZNG1E, GTF3C2, TBCE, DERL2, WDR33, ELOA3BP, TFDP1, XYLT2, CTC1, CCNB1, HARS2, ADRM1, TFB2M, UTP25, ATP6V0D1, SLC25A3, NOL7, H3-3A, EIPR1, ERBB2, UTP11, NSMCE3, RRAGC, INTS8, C16orf86,
CSNK1A1, GJA3, NAA30, ALG8, CNIH2, MST1, TUBD1, ALDH3B2, MRPS7, FAM32A, VEZT, SMARCE1, SUPT4H1, RUMY2, CDC42, OR7A10, RNF8, EXOC3, ZNF217, PPARGC1B, WWTR1, BCAS2, MRPL17, ZNF317, PFDN4,
ZW10, MRPL55, BRAT1, LSM12, OR4F21, AASDHPPT, MRPS27, COG1, FOXL2, RBM33, ZFP69B, MFN2, DHX29, C6orf15, SDHAF2, PSME1, ISG20L2, DHX16, PTBP1, RGP1, POLR1G, PHAX, MYO1H, MRPL14, AP2S1,
FIS1, EMC4, GRK2, MCRS1, MRPL37, CWF19L2, STIMATE-MUSTN1, EIF3F, ESRRA, GTF3C1, RAD1, POLG2, DDX51, ATP13A1, TVP23C, H2AC4, H2BC15, SYNPO2L, FERMT2, MAD2L1BP, OR4K1, SNRPB2, MVK, BRCA2, TIPRL,
KIF22, RSU1, SCRT1, TIMM13, H3C12, JMJD6, CDAN1, AP1G2, INTS7, UCHL5, TRMT61A, CDK12, PNKP, DPH1, SEC16A, PIK3R4, METTL17, PTPN1, ZNRD2, RGPD2, INTS2, GOLGA6L1, LRFN4, GTF2H2C, LTB4R2,
CRIPTO, FIBP, FAF2, RRAGA, TAF10, FDX2, MRPS31, RNASEH2C, TRA2B, KCNK4, SMC6, WRAP53, POT1, ASF1A, IRF2, MED28, YBX1, OR4N2, DIMT1, THAP11, DICER1, RARS1, MSTO1, ZDHHC22, MRPS12,
UBE2O, EPOP, NSRP1, SINHCAF, CENPP, EGFR, SPTLC1, TRIM9, SRPRB, CNOT9, RPL29, MRPS5, SKP2, ATP5ME, INO80B, RNF20, ASS1, COASY, HSPA14, UBE3D, DISP2, PHF12, C9orf78, COQ2, CYB5R4,
CYFIP1, TEFM, KNL1, MT2A, SSBP3, TSPYL5, TM7SF2, EHBP1L1, COX7C, INTS13, RPS19BP1, CCDC78, PRDM10, NDUFS8, RTF1, DPM3, LRRC10B, SNX32, UTP6, STIL, ORC5, LARP1, FGFR1OP2, ACTL7A, CHMP1A,
SPATA31A6, CDC42SE1, KRT10, BTF3, SPAG5, ZBTB17, ZNHIT1, LRP5, TIMM17A, H3C13, PIK3CA, PCNX3, NOM1, PRKRIP1, OR1E2, EEFSEC, SGPP1, TGS1, H2BC14, EXOSC1, CDK2, RMND5A, TRMT6, P2RY6, NDUFB7,
CLK2, FNBP4, RHEB, NISCH, BICD2, CHST4, CCDC106, TIMCC, RNF40, XPOT, CCNC, ADPRS, NPEPPS, RBX1, GOLGA6A, DNAJA3, DNAJB12, MIS12, CTSW, RAC3, MIOS, LARS2, SPICE1, UBA52, CTSF,
C1D, MRPS26, GPR137, DNAJC13, MRPS9, SLC4A5, CEP85, REC8, RPL41, RBM42, NBPF6, SERBP1, GLE1, MTRNR2L8, ZNF559, H3C1, ITGB7, SPDYE2, CENPE, DIPK1A, MAT2A, BEND3, OTOP1, PGD, EPC2,
HAPLN2, SPRTN, CCDC144NL, PYGM, COG6, TNFSF10, GPR61, E4F1, DNAH1, ANKRD17, YAE1, CPNE7, DNLZ, SLC71A1, LCMT2, GAB2, ZNF24, PRODH, IQCC, TASOR2, MRPL15, TOX4, EEF1B2, STX4, FAM161B,
KRTAP9-4, MLX, NDUFB4, ZNF407, PDCD6IP, MRPS22, PSMF1, THOC6, COG4, LIN54, ATP6V1H

Screen: Cell-essential genes in SCaBER
To identify gene hits at an FDR < 0.05, ORCS estimated FDRs for the CERES Avana dataset using customized gold-standard positive and negative sets of genes. The custom positive set included genes essential in at least 90% of cell lines in both the CERES Avana dataset (PMID:29083409) and the 10 lines included in Bertomeu et al. (PMID:29038160). The custom negative set included genes essential in zero cell lines from one of the two datasets and in <=10% of the other dataset.
Cells: SCaBER (Urinary Bladder Squamous Cell Carcinoma Cell Line)
Setup: Timecourse, 21 Days
Phenotype: cell proliferation
